Organism: Homo sapiens
Source: Enrichr library LINCS L1000 Chem Pert
Set type: genes differentially expressed after treatment with a drug or compound
Resource: https://clue.io/

Up-regulated or higher (72):
SYNGR3, EPS8L1, SLC35A1, NR2F6, SH3BP5, CEP97, BRCA2, BNC2, CAT, XPNPEP1, PLXNA1, HSPH1, LAP3, CAPZA2, ADRA1A, SLC35F6, B3GALT1, AMZ2, JAK3, DNAI2, NREP, COG7, TMEM258, CCND3, APOC4,
LOC440434, CEP57, KLHL21, ITGB3, AMT, LOXL1, PHGDH, AURKA, ERLIN1, GLO1, HSP90B1, MELK, CD84, UTP14A, PNLIPRP2, GPC1, ANKRD12, APBB2, POLD4, PPAN, CDHR1, DMAC2L, AHSA1, KANSL1L, PTK2B,
CDK10, ALDOB, GPATCH8, DEXI, BSPRY, AZGP1P1, IFNA2, GAS2, CENPN, CD81, ZNF586, BAZ2A, DTL, ASGR2, ECEL1, IGHM, CCDC25, INVS, CYLD, AKAP13, BBS4, ARF6

Down-regulated or lower (69):
- AFF1 (ALF transcription elongation factor 1)
- ALDH9A1 (aldehyde dehydrogenase 9 family member A1)
- AOX1 (aldehyde oxidase 1)
- APMAP (adipocyte plasma membrane associated protein)
- ARHGAP11A (Rho GTPase activating protein 11A)
- ARHGEF18 (Rho/Rac guanine nucleotide exchange factor 18)
- ATP2B3 (ATPase plasma membrane Ca2+ transporting 3)
- ATXN2L (ataxin 2 like)
- BEX4 (brain expressed X-linked 4)
- BZW1 (basic leucine zipper and W2 domains 1)
- CAPN10 (calpain 10)
- CAPN9 (calpain 9)
- CCDC30 (coiled-coil domain containing 30)
- CCDC33 (coiled-coil domain containing 33)
- CCDC40 (coiled-coil domain 40 molecular ruler complex subunit)
- CDC14B (cell division cycle 14B)
- CDK16 (cyclin dependent kinase 16)
- COCH (cochlin)
- COL4A3 (collagen type IV alpha 3 chain)
- COMT (catechol-O-methyltransferase)
- COPS7B (COP9 signalosome subunit 7B)
- COPS8 (COP9 signalosome subunit 8)
- CXCR5 (C-X-C motif chemokine receptor 5)
- DCP1A (decapping mRNA 1A)
- DDX31 (DEAD-box helicase 31)
- DNASE2 (deoxyribonuclease 2, lysosomal)
- DPT (dermatopontin)
- DTNA (dystrobrevin alpha)
- DTX2 (deltex E3 ubiquitin ligase 2)
- ENPP1 (ectonucleotide pyrophosphatase/phosphodiesterase 1)
- GDF3 (growth differentiation factor 3)
- GJD2 (gap junction protein delta 2)
- GZMK (granzyme K)
- H2BC8 (H2B clustered histone 8)
- HAVCR1 (hepatitis A virus cellular receptor 1)
- HBS1L (HBS1 like translational GTPase)
- HLA-DRA (major histocompatibility complex, class II, DR alpha)
- HUS1 (HUS1 checkpoint clamp component)
- IFT74 (intraflagellar transport 74)
- IL22RA1 (interleukin 22 receptor subunit alpha 1)
- ITGA2B (integrin subunit alpha 2b)
- KCNA3 (potassium voltage-gated channel subfamily A member 3)
- KCNJ16 (potassium inwardly rectifying channel subfamily J member 16)
- KIAA0509
- KLK13 (kallikrein related peptidase 13)
- LDAH (lipid droplet associated hydrolase)
- LINC01565 (long independently transcribed non-coding RNA 1565)
- MYO10 (myosin X)
- NAV2 (neuron navigator 2)
- NPAS2 (neuronal PAS domain protein 2)
- NPR1 (natriuretic peptide receptor 1)
- NRIP3 (nuclear receptor interacting protein 3)
- OGDH (oxoglutarate dehydrogenase)
- PATJ (PATJ crumbs cell polarity complex component)
- PDE4DIP (phosphodiesterase 4D interacting protein)
- PHC1 (polyhomeotic homolog 1)
- PRAMEF11 (PRAME family member 11)
- PRKCI (protein kinase C iota)
- PTMA (prothymosin alpha)
- RPAIN (RPA interacting protein)
- RRN3 (RNA polymerase I transcription factor RRN3)
- SPAG7 (sperm associated antigen 7)
- SYNRG (synergin gamma)
- TAF6 (TATA-box binding protein associated factor 6)
- TAX1BP1 (Tax1 binding protein 1)
- TEAD3 (TEA domain transcription factor 3)
- TMEM230 (transmembrane protein 230)
- WASHC4 (WASH complex subunit 4)
- ZNF821 (zinc finger protein 821)

Set: CPC006 HCC515 6H-parthenolide-10.0
